Mouse Striatum Drd1 Medium Spiny Neuron Markers PMID19013282
Homo sapiens, Enrichr library HDSigDB Human 2021

Study: PMID:19013282
Set type: gene signatures collected for Huntington's disease research
Resource: https://www.hdinhd.org/

Genes (700):
AACS, AAR2, AARS2, ABCB10, ABHD17C, ABHD8, ABLIM2, ACOX1, ACTR3B, ADCY3, ADRA2C, AFTPH, AGFG2, AHNAK, AKAP10, AKT2, AMER1, AMPD2, AMZ1, ANGEL2, ANKRD11, ANKRD6, AP1M1, AP1S3, AP2A2,
AP3B2, AP3S2, AP5S1, APBA3, AREL1, ARFIP2, ARHGAP11A, ARHGEF25, ARHGEF4, ARL15, ARRDC4, ASB2, ASB8, ASH1L, ASIC4, ASNS, ATG12, ATG13, ATG14, ATG2B, ATG5, ATMIN, ATP13A2, ATP6V1C2, ATP6V1E1,
ATP9B, ATRIP, ATRX, ATXN7L1, ATXN7L3, AUTS2, AXIN1, B4GALT3, B4GALT6, BAG4, BAP1, BBS9, BCL2L11, BCL9L, BCR, BEND4, BIN3, BIRC8, BLOC1S3, BLOC1S6, BNIP5, BORCS6, BRD1, BRD2, BRD3OS,
BRPF3, BTBD9, BUB1B-PAK6, BUB3, C2CD3, CACNA1B, CACNB2, CACNB3, CAMKK2, CAMSAP1, CAMSAP2, CAMTA2, CAP1, CAPN7, CBFA2T3, CCAR2, CCDC43, CCKBR, CCN2, CCSAP, CD99L2, CDH13, CDK12, CDK5, CDK5R1,
CDKL4, CDKN2AIP, CEBPA, CELF3, CENPB, CEP131, CEP170B, CEP95, CFAP410, CHCHD4, CHMP1A, CHN1, CHP1, CHTF8, CIC, CISH, CLCN5, CMPK2, CMTR2, COG1, COPB2, CPNE6, CPNE8, CPTP, CRTC1,
CRY2, CSNK1D, CSNK2A1, CSNK2A3, CTNNB1, CTTNBP2, CUL9, CYP2A13, CYP2A6, CYP2A7, DACT2, DACT3, DAPK1, DCAF12, DCAF15, DCAF5, DECR2, DERA, DERPC, DET1, DGCR2, DGKB, DHDDS, DHX33, DHX38,
DHX9, DIS3L2, DNAJA3, DNAJA4, DNAJC10, DNMT3A, DOC2B, DOK7, DPF1, DPP9, DRD1, DTNA, DTYMK, DUSP22, DUSP8, DYNC2I2, E2F1, EBF1, ECD, ECSIT, EEFSEC, EFTUD2, EGLN1, EGLN2, EIF2B2,
EIF4E2, EIF4ENIF1, EIPR1, ELAC1, ELAC2, ELAPOR1, ELL, ELP3, ELP6, EML2, ENSA, EP400, EPOR, ERC1, ERC2, ERCC2, ERCC4, ESRRA, ESRRB, EXOC6, EXTL1, EYA1, EZR, FAM135A, FAM171A2,
FAM219A, FAM43B, FASTKD4, FBRSL1, FBXL19, FBXO25, FBXO31, FBXO41, FBXO45, FBXW2, FBXW9, FGF3, FIZ1, FKBPL, FLRT3, FOXK2, FOXO3, FRAT1, FRAT2, FRMPD3, FUNDC2, FUS, FZR1, GAD1, GART,
GCLC, GCN1, GFM2, GFRA4, GGA2, GID4, GIGYF1, GIPC2, GMCL1, GMCL2, GNB4, GNB5, GOLGA7B, GOPC, GORASP1, GPAA1, GPN2, GRK6, GSK3B, GSR, GTF2H3, GTF2I, GTF3C2, GTPBP2, GYS1,
HACE1, HCN3, HDAC5, HDGFL2, HECTD1, HEPACAM, HEY1, HIKESHI, HIP1R, HMGXB4, HRAS, HRK, HS2ST1, HS3ST5, IBA57, ICAM5, IGFBP4, IGHMBP2, IKZF4, IL20RA, IL34, INPP4A, INTS5, INTS8, IP6K1,
IPMK, IQSEC2, IRAK1BP1, IRF2BPL, IRGQ, ISOC1, ITPA, ITPKA, ITPR1, JAG2, JAK1, JAK2, JAKMIP1, JARID2, JMJD1C, JMJD6, JPH3, KALRN, KATNIP, KCNA6, KCNAB1, KCNIP2, KCNJ11, KCTD13, KCTD20,
KCTD8, KDM1A, KDM4B, KDM6B, KEAP1, KIAA0513, KIAA1671, KICS2, KIF17, KIF21A, KLHL1, KLHL11, KLHL21, KLHL8, KMT2E, KNOP1, KPTN, LANCL2, LARP4, LDAH, LDB2, LETMD1, LINGO2, LMAN2L, LMO4,
LNPEP, LNX1, LPCAT1, LPCAT4, LRRC1, LRRC10B, LRRC20, LSM12, LSM2, LYPLA2, MAFK, MAP2K5, MAP3K5, MAP4K2, MAP4K3, MAP4K5, MAPK1, MARCHF5, MARCHF7, MARCHF9, MARK2, MATK, MCEMP1, MCMBP, MED14,
MED28, MEF2C, MEF2D, MEN1, METTL17, METTL18, MFHAS1, MGAT4B, MGLL, MIER2, MINPP1, MLLT6, MMAB, MN1, MOCS3, MPDZ, MPPED1, MSC, MSL1, MTCH1, MTFMT, MTMR1, MTMR12, MTMR6, MTO1,
MVB12A, MXD4, MYO1B, NAMPT, NAPG, NARF, NAV3, NCALD, NCAPH2, NCBP2AS2, NCLN, NCOR1, NEK2, NEU2, NEURL1, NEURL1B, NF1, NHSL3, NINJ1, NIPBL, NOC4L, NOL8, NPAS2, NPLOC4, NR4A2,
NRF1, NRIP1, NRXN3, NSD3, NSMCE4A, NSMF, NSUN3, NTPCR, NUFIP2, NUP153, NXPH3, OGA, OIP5, ORAI2, OSBPL7, OTUD7A, PABPC4, PACS1, PAK6, PALM, PARD3, PARP1, PARS2, PCDH11X, PCDH11Y,
PCIF1, PDE10A, PDE8A, PDE8B, PDXP, PDYN, PEG3, PER3, PEX1, PEX11B, PHF20, PHF21A, PHF24, PHTF1, PI4K2A, PIK3CB, PIK3R2, PIM2, PIP5K1A, PITPNC1, PITPNM1, PITPNM3, PKMYT1, PLAA, PLCH2,
PLCL2, PLXNB2, PNMA2, PNPO, POGK, POLR1A, PPIL1, PPM1D, PPP1R10, PPP1R37, PPP1R3F, PPP2R2A, PPP4C, PRAG1, PRDX3, PREB, PRELID3A, PRKAR1B, PRKCH, PRMT1, PRMT6, PRMT8, PRORP, PRR3, PRRT3,
PRSS12, PSD, PSKH1, PSMD11, PTCH1, PTEN, PTPA, PTPN9, PUM1, PUM2, PUS10, PUS7L, PWWP2B, RAB11B, RAB11FIP3, RAB11FIP4, RAB15, RAB22A, RAB36, RAB40A, RAB40AL, RAB40B, RAB43, RABGGTA, RAD51D,
RANBP2, RAPGEF1, RASL10A, RASL10B, RBBP6, RBFOX3, RCAN1, RCC2, RCCD1, RCE1, REEP6, RFC5, RFX7, RGL1, RGS12, RHOBTB2, RICTOR, RIMKLB, RIMS4, RIN1, RIOK1, RNF111, RNF114, RNF14, RNF166,
RNF19B, RNF6, RPS6KA2, RPS6KA3, RPS6KC1, RTCB, RTL5, RUSC2, SAE1, SATB2, SBK1, SBNO1, SCAPER, SCRN1, SCYL1, SCYL2, SDAD1, SDR42E1, SEC14L1, SEC16A, SEC22B, SEC23IP, SECISBP2, SEH1L, SEMA6A,
SERTAD2, SERTAD4, SESN1, SETX, SF3B3, SFXN1, SGSM3, SHF, SHMT2, SIN3A, SKI, SLC1A4, SLC25A11, SLC25A26, SLC25A51, SLC25A52, SLC35D3, SLC35H1, SLC52A1, SLC52A2, SLC6A17, SLC9A6, SMAD3, SMAD4, SMG1,
SMPD3, SMYD5, SNPH, SNX27, SOCS7, SOS2, SPATA13, SPATA2, SPEG, SPNS1, SPOP, SPPL2B, SPPL3, SPRYD3, SRC, SREBF2, SSR1, STAM2, STK11, STK11IP, STK32C, STK4, STOML2, STUM, STX16,
STX6, SUPV3L1, SUV39H2, SV2B, SYNDIG1, SYNM, SYNPO, SYT7, TADA2B, TAF4, TAOK3, TASP1, TBC1D16, TBC1D20, TBC1D2B, TBKBP1, TBR1, TCAF1, TEF, TFG, THRA, TIMM29, TLE1, TMED1, TMEM120A,
TMEM40, TNFAIP3, TNRC6C, TOGARAM1, TP53BP2, TP53RK, TRAK1, TRAPPC14, TRIO, TRMT1, TRO, TRPM2, TSC22D3, TSNAX, TTC5, TTLL1, TTLL11, TUBGCP5, TYRO3, UAP1, UBE2G2, UBE4B, UBLCP1, UBOX5, UBR5,
UMPS, UNC13A, URGCP, UROC1, USF1, USP12, USP20, USP31, USP46, USP5, USP7, VPS18, WARS1, WDFY1, WDR48, WDR55, WEE1, WIPI2, WNT2, XBP1, XIAP, XXYLT1, ZAP70, ZBTB14, ZBTB46,
ZBTB48, ZC3H4, ZCCHC14, ZCCHC2, ZDHHC12, ZDHHC3, ZDHHC7, ZFAND2A, ZFP41, ZFP64, ZFPM1, ZFYVE1, ZMYM3, ZMYND19, ZNF346, ZNF365, ZNF385B, ZNF414, ZNF521, ZNF532, ZNF575, ZNF608, ZNF775, ZSWIM5, ZXDC
